# DTX2

Organism: Homo sapiens
Source: CM4AI KOLF21J CRISPRi Gene Perturbation Atlas, Harmonizome

Up-regulated genes (211):
SYF2, HCST, SH3TC2, POTEI, HTR3E, PLA2G5, FBXO39, OSGIN1, RBBP8NL, RTL5, CKM, CEACAM5, NLRP5, ASB15, CIROP, HLA-DPA1, PRDM12, CD8B2, INPP4A, UBQLNL, SIM2, OR8A1, PPP1R3G, CST7, CSNK2A2IP,
ADGRG1, PDE1B, SI, NUDT3, ZFHX4, NFILZ, SDR42E2, NPAS2, SPTSSB, NHLRC4, FAM90A12, MKRN3, EVPLL, CCNA1, IL37, AKR7L, UHRF2, MRLN, BCO1, CACNA1S, MACROH2A2, MAMLD1, FAM91A1, OR51M1, MYO1A,
ACRBP, GRP, METTL2B, TBXA2R, MOV10L1, AGTR1, RBPMS, ALOXE3, CCDC17, ZUP1, PTGER1, FAM133A, RAB13, PLAAT2, KHDC3L, TMEM272, OR10G4, RNF39, TNFSF10, TLX2, LRRC63, E2F3, ABCA9, CSRP3, SLURP2,
ACE2, ACER1, SERPINC1, ACP7, KCNE1, ACR, OVOL3, SLC30A3, CRCP, HCLS1, ICAM4, PRL, NUDT18, LCT, TBC1D10C, ANKRD36, ACTN1, REV3L, ABCB7, SDR16C5, ANGPTL3, SLCO4A1, LRRC56, SPATA24, C8G,
ZNF132, IL17B, LY6G6C, GPRC5D, CCNO, ZFAND2B, WEE2, YAP1, C6orf52, NNMT, NCEH1, MAB21L2, GPR26, CXCR5, STOML3, ZNF674, SMCO1, BST2, SYNRG, ELMO1, MYOM2, ANKRD33, SLC17A8, EPHB2, GPR149,
PNLIP, DUSP12, A3GALT2, GDF10, FAM216B, RAB7B, KAT6B, SPMIP6, NTSR2, OR2H2, TGFBI, EBP, TXLNB, FER1L6, SIRT5, ALOX15, SPRR2F, TNFRSF17, TRIM7, GNGT1, KIZ, RAB1A, ERFL, OR2AT4, NOTO,
CPSF2, KLHL32, RIIAD1, ALPK3, CC2D1B, CIBAR2, CAMTA2, MEP1A, GSTT2, BARX2, PCNX1, P3H2, DTL, TSPAN16, CCDC83, ACBD4, KLRG1, GTF2A1L, CYP2D6, CERKL, TSGA13, KBTBD7, FOXG1, GIMAP4, CCR9,
MAP3K19, TPPP, HSD17B13, CLEC4G, STAMBPL1, LIN52, REN, DERPC, CLEC3A, PLGLB2, CATSPERZ, QRFP, DKK1, SRMS, B4GALNT1, CBY2, STMN4, BEST3, PGA3, SPDYE11, AMZ1, ZNF532, GH2, GNLY, ZAR1L,
KCNA4, PTPN5, STARD6, GRIK3, LAIR1, CPNE7, VBP1, C11orf87, OR5K4, ZNF846, CFAP61
